Set: Auranofin_SNU-1
Species: Homo sapiens
Database: Harmonizome dataset Tahoe Therapeutics Tahoe 100M Perturbation Atlas
Description: Auranofin perturbation in SNU-1 cell line (Tahoe Therapeutics)
Set type: drug perturbation
Association: gene-drug perturbation associations by differential expression of gene following drug perturbation
Measurement: gene expression by RNA-seq

Increased expression (100):
PTMA, GAPDH, ERO1A, GOLGA4, TXNRD1, PABPC1, HSP90B1, RPS6, HSPA5, ZNF292, ITGB1, NAMPT, RBPJ, MT2A, RTN4, EIF1, HSPD1, SCD, TXNIP, B2M, TMEM41B, S100A6, LDHA, MINDY2, PKM,
HSPA9, GARS1, NQO1, PNISR, EZR, SQSTM1, DSCAM, TMSB4X, EEF2, KMT2E, KDM3A, RPS19, NUP58, NAP1L1, PRRC2C, RBM39, FLNB, RPS8, RNF145, ELOVL5, FTL, TAF1D, SMNDC1, QKI, RPL23,
DSTN, RBM25, RPL11, HSP90AB1, NPM1, ZFAND3, PGK1, PPP2R2A, ACTG1, MATR3, RPL12, RPS3, PPP3CA, PFN1, ADAM9, HSP90AA1, FXR1, RPL35A, RPL37A, LOC112694756, TFG, CCNL1, ENO2, POTEF, RPLP0,
MAP3K2, RHOA, LUC7L3, CDC73, RAB6A, HMGA1, UBE2D3, ARID4B, BRWD1, NBAS, SMC3, RLF, SETD5, BNIP3L, VMP1, ECT2, XPO1, WAC, TTC3, BIRC6, P4HB, UBA6, PCBP2, HNRNPU, SEC23A

Decreased expression (100):
- PDE4B (phosphodiesterase 4B)
- B3GALT1 (beta-1,3-galactosyltransferase 1)
- RBMS3 (RNA binding motif single stranded interacting protein 3)
- BMP10 (bone morphogenetic protein 10)
- PDE4D (phosphodiesterase 4D)
- CPED1 (cadherin like and PC-esterase domain containing 1)
- FOXP1 (forkhead box P1)
- VCL (vinculin)
- GLI3 (GLI family zinc finger 3)
- SOX6 (SRY-box transcription factor 6)
- AHNAK (AHNAK nucleoprotein)
- MYO5C (myosin VC)
- GLI2 (GLI family zinc finger 2)
- NBEA (neurobeachin)
- PRELID2 (PRELI domain containing 2)
- INPP4B (inositol polyphosphate-4-phosphatase type II B)
- NPAS2 (neuronal PAS domain protein 2)
- IMMP2L (inner mitochondrial membrane peptidase subunit 2)
- NAV2 (neuron navigator 2)
- TTC28 (tetratricopeptide repeat domain 28)
- EGFR (epidermal growth factor receptor)
- BMP2K (BMP2 inducible kinase)
- HDAC9 (histone deacetylase 9)
- CRPPA (CDP-L-ribitol pyrophosphorylase A)
- DPYD (dihydropyrimidine dehydrogenase)
- CAMKMT (calmodulin-lysine N-methyltransferase)
- INTS6 (integrator complex subunit 6)
- MKI67 (marker of proliferation Ki-67)
- EFNA5 (ephrin A5)
- DLG1 (discs large MAGUK scaffold protein 1)
- AGAP1 (ArfGAP with GTPase domain, ankyrin repeat and PH domain 1)
- GALNT5 (polypeptide N-acetylgalactosaminyltransferase 5)
- PDE7B (phosphodiesterase 7B)
- PDGFC (platelet derived growth factor C)
- DIAPH3 (diaphanous related formin 3)
- PRUNE2 (prune homolog 2 with BCH domain)
- UNC13A (unc-13 homolog A)
- MACROD2 (mono-ADP ribosylhydrolase 2)
- MICAL2 (microtubule associated monooxygenase, calponin and LIM domain containing 2)
- SLC1A3 (solute carrier family 1 member 3)
- NFE2L2 (NFE2 like bZIP transcription factor 2)
- SDK1 (sidekick cell adhesion molecule 1)
- ZNF438 (zinc finger protein 438)
- ALDH1A2 (aldehyde dehydrogenase 1 family member A2)
- TNFRSF11B (TNF receptor superfamily member 11b)
- GCNT1 (glucosaminyl (N-acetyl) transferase 1)
- RFC3 (replication factor C subunit 3)
- ENOX1 (ecto-NOX disulfide-thiol exchanger 1)
- PPM1L (protein phosphatase, Mg2+/Mn2+ dependent 1L)
- GSE1 (Gse1 coiled-coil protein)
- TAS2R14 (taste 2 receptor member 14)
- AEBP2 (AE binding protein 2)
- CUX1 (cut like homeobox 1)
- TSC22D1 (TSC22 domain family member 1)
- FER1L6 (fer-1 like family member 6)
- FAF1 (Fas associated factor 1)
- PRG2 (proteoglycan 2, pro eosinophil major basic protein)
- CREB5 (cAMP responsive element binding protein 5)
- MTHFD1L (methylenetetrahydrofolate dehydrogenase (NADP+ dependent) 1 like)
- BCOR (BCL6 corepressor)
- ITGA10 (integrin subunit alpha 10)
- SLC5A3 (solute carrier family 5 member 3)
- APLF (aprataxin and PNKP like factor)
- TM4SF1 (transmembrane 4 L six family member 1)
- COMMD10 (COMM domain containing 10)
- SMC4 (structural maintenance of chromosomes 4)
- GALNT10 (polypeptide N-acetylgalactosaminyltransferase 10)
- SCLT1 (sodium channel and clathrin linker 1)
- CYB5B (cytochrome b5 type B)
- ASPM (assembly factor for spindle microtubules)
- XKR6 (XK related 6)
- SEMA3A (semaphorin 3A)
- TANC2 (tetratricopeptide repeat, ankyrin repeat and coiled-coil containing 2)
- HEG1 (heart development protein with EGF like domains 1)
- PBX3 (PBX homeobox 3)
- PKP4 (plakophilin 4)
- RAD51B (RAD51 paralog B)
- FHIT (fragile histidine triad diadenosine triphosphatase)
- SPTAN1 (spectrin alpha, non-erythrocytic 1)
- PHACTR2 (phosphatase and actin regulator 2)
- SYNE2 (spectrin repeat containing nuclear envelope protein 2)
- NAB1 (NGFI-A binding protein 1)
- GNB1 (G protein subunit beta 1)
- TRIOBP (TRIO and F-actin binding protein)
- PTPRN2 (protein tyrosine phosphatase receptor type N2)
- NFIA (nuclear factor I A)
- ANLN (anillin, actin binding protein)
- SH3TC2 (SH3 domain and tetratricopeptide repeats 2)
- NSD2 (nuclear receptor binding SET domain protein 2)
- PDE10A (phosphodiesterase 10A)
- EXOC4 (exocyst complex component 4)
- SEPTIN9 (septin 9)
- IRS1 (insulin receptor substrate 1)
- RAB27B (RAB27B, member RAS oncogene family)
- N4BP2L2 (NEDD4 binding protein 2 like 2)
- LARGE1 (LARGE xylosyl- and glucuronyltransferase 1)
- CEP112 (centrosomal protein 112)
- HIBCH (3-hydroxyisobutyryl-CoA hydrolase)
- SORBS2 (sorbin and SH3 domain containing 2)
- WWOX (WW domain containing oxidoreductase)
